Set: CRCGN014_HEPG2_24H:H16
Species: Homo sapiens
Database: Harmonizome dataset Carcinogenome Chemical Perturbation Carcinogenicity Signatures
Description: pyrimethamine 40.6 um perturbation at 24 h in HEPG2 (Carcinogenome)
Set type: small molecule perturbation
Association: gene-small molecule perturbation associations by differential expression of gene following small molecule perturbation
Measurement: gene expression by L1000 assay

Increased expression (71):
- CNPY3 (canopy FGF signaling regulator 3)
- MAP7 (microtubule associated protein 7)
- S100A4 (S100 calcium binding protein A4)
- CDC45 (cell division cycle 45)
- KIFBP (kinesin family binding protein)
- CLPX (caseinolytic mitochondrial matrix peptidase chaperone subunit X)
- IGFBP3 (insulin like growth factor binding protein 3)
- LCN2 (lipocalin 2)
- MNAT1 (MNAT1 component of CDK activating kinase)
- IER3 (immediate early response 3)
- CIAO3 (cytosolic iron-sulfur assembly component 3)
- P4HTM (prolyl 4-hydroxylase, transmembrane)
- EDN1 (endothelin 1)
- LGALS8 (galectin 8)
- ACOT9 (acyl-CoA thioesterase 9)
- E2F2 (E2F transcription factor 2)
- GLRX (glutaredoxin)
- CARMIL1 (capping protein regulator and myosin 1 linker 1)
- CYCS (cytochrome c, somatic)
- ADGRE5 (adhesion G protein-coupled receptor E5)
- P4HA2 (prolyl 4-hydroxylase subunit alpha 2)
- TIMP2 (TIMP metallopeptidase inhibitor 2)
- MSRA (methionine sulfoxide reductase A)
- ATP11B (ATPase phospholipid transporting 11B (putative))
- NOTCH1 (notch receptor 1)
- FAIM (Fas apoptotic inhibitory molecule)
- SLC35A3 (solute carrier family 35 member A3)
- MICALL1 (MICAL like 1)
- CDPF1 (cysteine rich DPF motif domain containing 1)
- TUBB6 (tubulin beta 6 class V)
- GATA3 (GATA binding protein 3)
- TESK1 (testis associated actin remodelling kinase 1)
- CEMIP2 (cell migration inducing hyaluronidase 2)
- DUSP6 (dual specificity phosphatase 6)
- MAST2 (microtubule associated serine/threonine kinase 2)
- RPS6KA1 (ribosomal protein S6 kinase A1)
- INPP1 (inositol polyphosphate-1-phosphatase)
- ATP6V1E1 (ATPase H+ transporting V1 subunit E1)
- ABCC5 (ATP binding cassette subfamily C member 5)
- PTK2 (protein tyrosine kinase 2)
- KHDC4 (KH domain containing 4, pre-mRNA splicing factor)
- TWSG1 (twisted gastrulation BMP signaling modulator 1)
- DDB2 (damage specific DNA binding protein 2)
- LAMTOR5 (late endosomal/lysosomal adaptor, MAPK and MTOR activator 5)
- GOLT1B (golgi transport 1B)
- DIPK1A (divergent protein kinase domain 1A)
- MVP (major vault protein)
- LAP3 (leucine aminopeptidase 3)
- SOCS2 (suppressor of cytokine signaling 2)
- CDK7 (cyclin dependent kinase 7)
- CHMP6 (charged multivesicular body protein 6)
- TWF2 (twinfilin actin binding protein 2)
- GSTZ1 (glutathione S-transferase zeta 1)
- BNIP3L (BCL2 interacting protein 3 like)
- EIF2B2 (eukaryotic translation initiation factor 2B subunit beta)
- DNAJB2 (DnaJ heat shock protein family (Hsp40) member B2)
- LPAR2 (lysophosphatidic acid receptor 2)
- DYNLT3 (dynein light chain Tctex-type 3)
- ITFG1 (integrin alpha FG-GAP repeat containing 1)
- SECTM1 (secreted and transmembrane 1)
- PRR15L (proline rich 15 like)
- CCP110 (centriolar coiled-coil protein 110)
- SLC75A1 (solute carrier family 75 member 1)
- SMIM40 (small integral membrane protein 40)
- STK38L (serine/threonine kinase 38 like)
- CUL4B (cullin 4B)
- MICU1 (mitochondrial calcium uptake 1)
- EVL (Enah/Vasp-like)
- SLC12A2 (solute carrier family 12 member 2)
- CMPK1 (cytidine/uridine monophosphate kinase 1)
- SLC4A1AP (solute carrier family 4 member 1 adaptor protein)

Decreased expression (94):
ANKRD10, ISOC1, HMGCS1, PECR, NT5DC2, RXYLT1, CDC20, LSM6, DERA, ETFB, TCTN1, SLC25A13, IDH1, PSRC1, CEBPA, G3BP1, PLK1, FGFR4, CCNA2, TRIB3, RUVBL1, PYCR1, MRPL12, SNX11, INTS3,
DHX29, IARS2, ABCB6, RPP38, ZDHHC6, PSMG1, ASCC3, NLRP2B, MRPS2, HERPUD1, GSTM2, LAGE3, RHEB, AGL, NIT1, STUB1, CASP3, TLCD3A, LBR, GALE, MAPK13, YME1L1, DTYMK, LYRM1, TOP2A,
POLE2, HMGCR, CSTF3, TCERG1, BLMH, DDIT4, COG4, ELAVL1, HMMR, HEATR1, MELK, SNF8, PEG10, HADH, MTMR4, KIF18B, CDK4, TCFL5, HMG20B, PKNOX2, AKR7A2, EBNA1BP2, MSMO1, POP5, RGN,
BCS1L, CTNNAL1, SMAD5, ZNF586, NUP62, STK16, POLG2, CCNB1, BIRC5, B4GAT1, FASTKD5, PGRMC1, MAPKAPK5, RPIA, BAX, CCDC92, PIGG, ITGAE, TMEM14A
